Organism: Homo sapiens
Source: Harmonizome dataset Tahoe Therapeutics Tahoe 100M Perturbation Atlas
Set type: drug perturbation
Association: gene-drug perturbation associations by differential expression of gene following drug perturbation
Measurement: gene expression by RNA-seq

Increased expression (100):
- CYP1B1 (cytochrome P450 family 1 subfamily B member 1)
- PTGS2 (prostaglandin-endoperoxide synthase 2)
- FNDC3B (fibronectin type III domain containing 3B)
- CXCL8 (C-X-C motif chemokine ligand 8)
- NRG1 (neuregulin 1)
- EXT1 (exostosin glycosyltransferase 1)
- NAMPT (nicotinamide phosphoribosyltransferase)
- TRIO (trio Rho guanine nucleotide exchange factor)
- TMEM165 (transmembrane protein 165)
- HIPK2 (homeodomain interacting protein kinase 2)
- NPM1 (nucleophosmin 1)
- BIRC6 (baculoviral IAP repeat containing 6)
- HNRNPA2B1 (heterogeneous nuclear ribonucleoprotein A2/B1)
- OGA (O-GlcNAcase)
- P4HB (prolyl 4-hydroxylase subunit beta)
- RICTOR (RPTOR independent companion of MTOR complex 2)
- UBR5 (ubiquitin protein ligase E3 component n-recognin 5)
- SMOX (spermine oxidase)
- TMED9 (transmembrane p24 trafficking protein 9)
- EFNA5 (ephrin A5)
- PLOD2 (procollagen-lysine,2-oxoglutarate 5-dioxygenase 2)
- TMEM263 (transmembrane protein 263)
- GFPT1 (glutamine--fructose-6-phosphate transaminase 1)
- HNRNPH1 (heterogeneous nuclear ribonucleoprotein H1)
- AOPEP (aminopeptidase O (putative))
- PRRC2C (proline rich coiled-coil 2C)
- AKAP9 (A-kinase anchoring protein 9)
- AHRR (aryl hydrocarbon receptor repressor)
- DOCK5 (dedicator of cytokinesis 5)
- SEC31A (SEC31 homolog A, COPII component)
- VMP1 (vacuole membrane protein 1)
- FAM20C (FAM20C golgi associated secretory pathway kinase)
- AEBP2 (AE binding protein 2)
- CD109 (CD109 molecule)
- STC2 (stanniocalcin 2)
- RUNX2 (RUNX family transcription factor 2)
- TBC1D8 (TBC1 domain family member 8)
- NIPBL (NIPBL cohesin loading factor)
- HIVEP2 (HIVEP zinc finger 2)
- ETV6 (ETS variant transcription factor 6)
- VPS13B (vacuolar protein sorting 13 homolog B)
- GPRC5A (G protein-coupled receptor class C group 5 member A)
- KMT2C (lysine methyltransferase 2C)
- GBE1 (1,4-alpha-glucan branching enzyme 1)
- HDLBP (high density lipoprotein binding protein)
- TENT2 (terminal nucleotidyltransferase 2)
- RBM39 (RNA binding motif protein 39)
- ARHGEF12 (Rho guanine nucleotide exchange factor 12)
- SUCO (SUN domain containing ossification factor)
- TBC1D22A (TBC1 domain family member 22A)
- HNRNPC (heterogeneous nuclear ribonucleoprotein C)
- FBXW11 (F-box and WD repeat domain containing 11)
- FRY (FRY microtubule binding protein)
- ARID4B (AT-rich interaction domain 4B)
- MYH9 (myosin heavy chain 9)
- SOS1 (SOS Ras/Rac guanine nucleotide exchange factor 1)
- MCTP2 (multiple C2 and transmembrane domain containing 2)
- SEC23A (SEC23 homolog A, COPII component)
- CADM1 (cell adhesion molecule 1)
- CCNL1 (cyclin L1)
- HELZ (helicase with zinc finger)
- RPS21 (ribosomal protein S21)
- PDE4D (phosphodiesterase 4D)
- GLIS3 (GLIS family zinc finger 3)
- HERC4 (HECT and RLD domain containing E3 ubiquitin protein ligase 4)
- NEK7 (NIMA related kinase 7)
- ANKRD11 (ankyrin repeat domain 11)
- UBR4 (ubiquitin protein ligase E3 component n-recognin 4)
- RABGEF1 (RAB guanine nucleotide exchange factor 1)
- MAPK8 (mitogen-activated protein kinase 8)
- RAB1A (RAB1A, member RAS oncogene family)
- CPEB4 (cytoplasmic polyadenylation element binding protein 4)
- DSCAM (DS cell adhesion molecule)
- FNBP1 (formin binding protein 1)
- UBE2H (ubiquitin conjugating enzyme E2 H)
- DENND5B (DENN domain containing 5B)
- RASSF8 (Ras association domain family member 8)
- COG6 (component of oligomeric golgi complex 6)
- CRIM1 (cysteine rich transmembrane BMP regulator 1)
- AHR (aryl hydrocarbon receptor)
- VEGFA (vascular endothelial growth factor A)
- ZCCHC7 (zinc finger CCHC-type containing 7)
- GOLT1B (golgi transport 1B)
- BASP1 (brain abundant membrane attached signal protein 1)
- ACBD3 (acyl-CoA binding domain containing 3)
- ASAP1 (ArfGAP with SH3 domain, ankyrin repeat and PH domain 1)
- SOD2 (superoxide dismutase 2)
- PRKCA (protein kinase C alpha)
- YBX3 (Y-box binding protein 3)
- LAMB3 (laminin subunit beta 3)
- TTC3 (tetratricopeptide repeat domain 3)
- WDR26 (WD repeat domain 26)
- POLR2A (RNA polymerase II subunit A)
- KDM5A (lysine demethylase 5A)
- CDC73 (cell division cycle 73)
- PMM2 (phosphomannomutase 2)
- SHB (SH2 domain containing adaptor protein B)
- DHRS3 (dehydrogenase/reductase 3)
- PPP6R3 (protein phosphatase 6 regulatory subunit 3)
- CARD16 (caspase recruitment domain family member 16)

Decreased expression (100):
- FN1 (fibronectin 1)
- GAPDH (glyceraldehyde-3-phosphate dehydrogenase)
- ASPH (aspartate beta-hydroxylase)
- VIM (vimentin)
- SCD (stearoyl-CoA desaturase)
- ENO1 (enolase 1)
- S100A6 (S100 calcium binding protein A6)
- ZC3HAV1 (zinc finger CCCH-type containing, antiviral 1)
- FTH1 (ferritin heavy chain 1)
- FTL (ferritin light chain)
- PLIN2 (perilipin 2)
- CENPF (centromere protein F)
- WWTR1 (WW domain containing transcription regulator 1)
- HSP90AA1 (heat shock protein 90 alpha family class A member 1)
- IGFBP3 (insulin like growth factor binding protein 3)
- RPS6 (ribosomal protein S6)
- S100A10 (S100 calcium binding protein A10)
- MKI67 (marker of proliferation Ki-67)
- RPL37A (ribosomal protein L37a)
- RPS27 (ribosomal protein S27)
- RPS29 (ribosomal protein S29)
- MAP1B (microtubule associated protein 1B)
- LTBP1 (latent transforming growth factor beta binding protein 1)
- IFI27 (interferon alpha inducible protein 27)
- DCBLD2 (discoidin, CUB and LCCL domain containing 2)
- RPL31 (ribosomal protein L31)
- IFI6 (interferon alpha inducible protein 6)
- PTMA (prothymosin alpha)
- HSP90AB1 (heat shock protein 90 alpha family class B member 1)
- RPS8 (ribosomal protein S8)
- LGALS1 (galectin 1)
- PHLDA1 (pleckstrin homology like domain family A member 1)
- ITGA2 (integrin subunit alpha 2)
- PKM (pyruvate kinase M1/2)
- KPNB1 (karyopherin subunit beta 1)
- PLCB1 (phospholipase C beta 1)
- SVIL (supervillin)
- POTEF (POTE ankyrin domain family member F)
- PITPNC1 (phosphatidylinositol transfer protein cytoplasmic 1)
- RPS14 (ribosomal protein S14)
- B2M (beta-2-microglobulin)
- MBNL1 (muscleblind like splicing regulator 1)
- KTN1 (kinectin 1)
- RPS12 (ribosomal protein S12)
- MUSK (muscle associated receptor tyrosine kinase)
- FDPS (farnesyl diphosphate synthase)
- TSC22D1 (TSC22 domain family member 1)
- PALLD (palladin, cytoskeletal associated protein)
- ISG15 (ISG15 ubiquitin like modifier)
- YWHAB (tyrosine 3-monooxygenase/tryptophan 5-monooxygenase activation protein beta)
- DDX60 (DExD/H-box helicase 60)
- LDHA (lactate dehydrogenase A)
- IFIH1 (interferon induced with helicase C domain 1)
- RSAD2 (radical S-adenosyl methionine domain containing 2)
- SEPTIN7 (septin 7)
- RPS2 (ribosomal protein S2)
- ETV1 (ETS variant transcription factor 1)
- RACK1 (receptor for activated C kinase 1)
- HSPB1 (heat shock protein family B (small) member 1)
- TPM4 (tropomyosin 4)
- RPS27A (ribosomal protein S27a)
- IFITM1 (interferon induced transmembrane protein 1)
- HSPD1 (heat shock protein family D (Hsp60) member 1)
- ANXA2 (annexin A2)
- STAT1 (signal transducer and activator of transcription 1)
- RPL37 (ribosomal protein L37)
- FHL2 (four and a half LIM domains 2)
- RPS24 (ribosomal protein S24)
- RPS25 (ribosomal protein S25)
- MYO10 (myosin X)
- ROCK2 (Rho associated coiled-coil containing protein kinase 2)
- MARCKS (myristoylated alanine rich protein kinase C substrate)
- KCNMA1 (potassium calcium-activated channel subfamily M alpha 1)
- TLN1 (talin 1)
- ZKSCAN1 (zinc finger with KRAB and SCAN domains 1)
- RPL38 (ribosomal protein L38)
- RPLP1 (ribosomal protein lateral stalk subunit P1)
- RAB10 (RAB10, member RAS oncogene family)
- VDAC1 (voltage dependent anion channel 1)
- SFRP1 (secreted frizzled related protein 1)
- TUBA1B (tubulin alpha 1b)
- LAMB1 (laminin subunit beta 1)
- PHC2 (polyhomeotic homolog 2)
- AKAP12 (A-kinase anchoring protein 12)
- NT5E (5'-nucleotidase ecto)
- RHOBTB3 (Rho related BTB domain containing 3)
- BPTF (bromodomain PHD finger transcription factor)
- PMAIP1 (phorbol-12-myristate-13-acetate-induced protein 1)
- HILPDA (hypoxia inducible lipid droplet associated)
- CALM1 (calmodulin 1)
- TMEM156 (transmembrane protein 156)
- TRIP11 (thyroid hormone receptor interactor 11)
- VCAN (versican)
- SLK (STE20 like kinase)
- RPL10A (ribosomal protein L10a)
- ERRFI1 (ERBB receptor feedback inhibitor 1)
- CTSB (cathepsin B)
- SYNE2 (spectrin repeat containing nuclear envelope protein 2)
- AHNAK (AHNAK nucleoprotein)
- RPS13 (ribosomal protein S13)

Gene set: Berbamine_SW 900
Berbamine perturbation in SW 900 cell line (Tahoe Therapeutics)
